Organism: Homo sapiens
Source: Harmonizome dataset Carcinogenome Chemical Perturbation Carcinogenicity Signatures
Set type: small molecule perturbation
Association: gene-small molecule perturbation associations by differential expression of gene following small molecule perturbation
Measurement: gene expression by L1000 assay

Increased expression (1000):
ANO10, HERC6, LCN2, EDN1, ETS1, CBR1, CBR3, LOXL1, P4HTM, OXCT1, SQOR, SLC25A13, ADGRE5, DDX10, MAMLD1, PIH1D1, MUC1, STX1A, RELB, CASP2, PARP1, FCHO1, HLA-DMA, ST3GAL5, POLD4,
CAPN1, TIMP2, ZCWPW1, NOTCH1, NR1H2, SLC6A7, CHMP6, COL4A1, MROH7, CDPF1, TAC4, BTK, OVOL3, SPATA31A3, INSIG1, ELL, OVOL1, AANAT, EPHA3, CCDC134, EFNA2, PRRG2, KCNAB3, ABCB6, KCNH4,
AHDC1, LMTK2, CCDC85B, TPSD1, STAT2, RCVRN, RNASE12, NKX2-8, ALX4, KCNC1, LRRC3, PLSCR2, KRT34, FAAP20, FOXD3, POU2F2, POU3F3, TACR3, ZNF506, GET1, DLX5, C2CD2, CCL2, GPR132, POMC,
MRLN, PARD6B, SLC28A3, SSTR1, HLCS, TREH, CRX, DDX4, PAX8, TMEM223, CABP1, CRYGA, SYNGR4, FN3K, DGKI, PRKX, GHSR, OMP, CATSPERG, CCDC87, DEFB126, ASIC4, ZFR2, PFKL, ZNF221,
GHR, PRDM8, ZBTB43, ADM2, LOC100652777, EMX1, TBPL1, GPR173, ARHGAP4, IZUMO4, CCIN, NEUROG3, ETV1, TRANK1, CCDC92, CACNA1E, BCL2L10, SLC9A3, SNCB, BBS7, GRK1, H2AP, CENPE, PRKCE, B3GALT5,
PER3, OR1D4, GRIN2D, LHX5, NTN1, DRD4, KITLG, SPMAP2, FOS, DCUN1D4, S1PR4, CHD6, AFF3, RXFP3, ACR, E2F2, GZMM, TULP1, ZNF343, EMC10, KCNQ4, GK2, PTK2B, IRGC, FBXO41,
PCDHA10, SYNE3, CCDC40, NEUROD2, KCNJ12, CCDC57, ADAM30, TCP11, ERN1, TAS2R13, NXPH4, GPR68, HS3ST3B1, KISS1, CCDC70, SHCBP1L, CCKAR, SORBS3, GHRHR, CPLANE2, TRPM6, GJA9, ANKRD34C, TEF, CEND1,
OXCT2, CACNG2, RPS6KA6, NPBWR2, SLC26A4, CRB1, NME8, HOOK2, TPO, ZPBP, CD79B, CCDC177, TSSK1B, CBARP, GBX1, CACNA1C, PDHA2, CEACAM4, DOK3, CAPN11, GTF2E2, DCAF13, PDE6A, NSMF, CRYBB1,
FGF5, P2RX6, ABL2, TRPC7, PRSS50, NFATC1, AGRP, INPP5J, CACNA1F, SEMA7A, SOX21, NR5A1, ADPRH, VWA7, MC3R, PCDHGA11, PDZD7, HTR2A, PCDHGA9, FOXB1, CYTH1, OXT, KCNV2, LDHAL6B, SLC27A3,
DCAF1, FRS2, RSPH6A, TP73, MTA2, PRLH, BRF1, TG, PGP, SLC6A5, HTR1B, JPH2, MEF2B, ETV2, CHERP, GRIA4, BNC1, ACTL7A, TSC22D3, TRIM66, GRIK4, SCRT1, TSSK2, SLC25A31, BMP3,
OR1A2, GPR25, A4GNT, UCN, CRHBP, DGKG, PRELP, KCND1, ZNF215, ATXN3L, DNAJC1, AFF4, DCHS2, PLK3, SLC4A5, IFNW1, SYNGR3, OCM2, SLC30A4, CCNA1, DGKQ, ADAM11, PIWIL2, PRKCG, RBMXL2,
ODF1, KIT, DENND2D, TRPC1, ARHGEF38, KCNJ9, EDA2R, OR3A1, NTN3, PGK2, EVX1, IL36A, HOXB8, HEYL, ADAMTSL4, SIGLEC15, H4C7, CXCL2, CFAP46, PRND, DEPDC5, KCNC4, XPC, GPT, ADAM29,
RPS26, KCNA2, CABP5, KMT2D, PDE11A, SLC8A2, CRYBA4, UBQLN3, NPY4R2, AMN, LPAR2, S1PR2, RWDD2B, CCT8L2, RASA4, CDH20, PPIL6, POU4F3, FNDC8, ADAM2, PSORS1C1, SLC7A4, PLA2R1, DYRK1B, GPRIN2,
PTCH2, GRIK3, ADAMTS6, RGS18, HDGFL3, ASB1, PSPN, LHB, SLC13A4, TOM1L2, DYNC2I1, SCN1B, YIF1B, PPP4R4, FSHB, OR5I1, ATP6V1D, COPZ2, CABP2, FGF16, OSBPL7, SLC5A2, SAMD4B, UST, MLLT1,
FSCN2, NPFF, FOXE1, LIM2, TEX28, CDK20, SPAG7, CYLC2, NYX, LIPE, OPRK1, CDH9, CIAO3, BMP10, LHX3, TAF7L, CRBN, LGALS12, ADRB2, NTSR1, KLHL21, ZNF154, FNDC11, FOXL1, FKBP6,
ANKRD7, KLHL1, TICAM1, NAGK, COQ8B, LYRM9, JAK3, CCT6B, THRB, PTPN6, DLX6, KCNJ10, SCN2A, GPR50, ADCY10, GSG1, ANP32D, DFFB, DOT1L, VENTX, THBS3, OR2H1, AMH, CCDC186, KIAA1614,
KDM5A, NKX6-1, FOXO4, KCNA1, WDR4, OPRD1, TMEM143, CDK5R1, GMEB1, RFX1, SPAM1, ABCC5, FASLG, GNB5, TLE6, USP19, TRIM46, IL12A, CCDC9, ZER1, SLIT2, CD37, TFDP3, DPF1, P2RY4,
NLRP1, BRDT, STON1-GTF2A1L, GRK4, FBXO24, HIC1, PHF24, CHRM2, SNAI1, GABRQ, NUDT18, PTPRT, NHLH1, FOXE3, EPHB1, REPS2, SOX30, APOL5, NECAB2, GUCY1A2, TEX13B, SPATA7, MS4A5, FOXH1, GJA5,
BEST2, BMP15, SLC30A3, MCHR1, AP4M1, KIF13A, FAM76A, GIPR, ITGA9, MGAT4C, SLC24A4, SZT2, GALR3, RFX4, AGAP2, NT5M, KLC3, TAS2R3, MACO1, GLRA1, GALNT8, CFAP410, DNAAF8, HOXA1, LRIT1,
RGL4, TNP1, FUT5, DAZL, IQSEC2, CCDC82, ATAD3A, KRT37, INSL6, PAPOLB, GNAT1, AVPR1A, PPP1R2C, PRDM11, FGF8, TREML2, USP20, FOXD2, MMP23B, ACTL7B, OR7A17, TNF, HLA-DRA, TXNL4B, HOXD12,
OR10H2, FAM53B, GCNT4, RNF32, PTGER1, N4BP3, RRH, ICAM5, KIF24, GBA3, HS3ST2, NDOR1, TRAM2, QPCTL, ZBTB7B, MTMR10, DUSP21, LIPG, MSI1, IRAK4, KLK15, CMA1, HOXA10, CAMK2A, GP9,
SMPDL3B, PXDNL, PLS1, SNTG2, TPD52L2, SLC6A9, GPR21, SCRN3, EVC, SEC14L4, SLC66A3, GFRA2, TMEM243, AIRE, BTNL3, OPN1SW, MYT1L, WNT3, KCNJ5, CST8, GJC2, POMT2, PBXIP1, CLDN17, MAPK4,
PRKACG, S1PR5, IKZF4, OR2J3, RASA4B, LINC02210-CRHR1, ARL4C, MAGEB3, IL19, ZNF75D, SBF1, RAB36, BTG4, CEP104, SLC13A2, PRKG1, SSTR3, LMX1B, SLC22A11, PMFBP1, MPIG6B, PRDM16, TSKS, ATP8B3, SVEP1,
GNRH2, ATXN7L1, MGAM2, ZNF276, GPR176, MAP3K10, GPX5, TRPV4, OPRL1, APBA1, IFT54, SLC2A6, KLF15, GNG13, LBX1, CLTCL1, KLHL9, TNP2, TTC22, MAGI2, SPATA17, PAX5, CRYBA1, PITPNM3, LTBP4,
CIITA, GAA, CDY1, CRTC1, GPRIN1, OR3A2, MOGAT3, GJA8, NXPH3, KCNE1, MMP2, SLC1A6, FCN2, ATOH1, CHRM5, SHOX, GUCA1B, PDE7B, HCN4, TMEM151B, RDH5, PAOX, SLC9A2, WRNIP1, PYGO1,
IRS4, AKAP4, HNF4G, ANO1, HSFX2, SOX14, PRAMEF13, PCDHGA8, OR10J1, SSX5, LSM14B, COL4A4, UTRN, BMPR1B, CPNE6, FSCN3, TEC, MLH3, CNTN6, XDH, DAGLA, GOLIM4, GTF2IRD2B, CDX4, CACNA1B,
STAP2, CASK, CFAP73, MMAB, BRSK2, IFIT5, SEC31B, TRIM11, JAM2, KCNH1, TEX12, VPS50, FGF12, FBXL8, TBX4, PAPPA2, VPS53, GRM6, LMF1, CRHR2, ZBTB20, SARDH, DNM1, UCP3, PCDHB1,
PRKN, FRMD1, WNT1, GOLGA6B, KCNJ6, CNGB1, GABRA1, SYNE1, NOVA2, PLA2G2D, SLC22A13, BUB1B-PAK6, POU2F1, RASL10A, LTK, ASB4, NPIPB6, IL16, CDADC1, CRYBA2, ZNF783, IL1R1, AIPL1, RANBP17, MC2R,
GALNT3, RUSC2, SETD4, KCNA10, OR2F2, ADRA1D, ARID5A, LILRB5, ZNF335, RIGI, HTR7, CNPY3, KDM6B, OPN1MW3, FOXN1, GPR135, PRAMEF10, MAST2, ROM1, CNGA1, TREX2, FBXO34, ONECUT1, OSBP2, C5AR2,
CETN1, SMPD1, ARMCX4, SPIB, PDGFB, GCGR, LGALS13, PLA2G6, KIF5C, OXSR1, SPTBN5, PFKFB1, ZNF407, BFSP1, PAPPA, ESR2, NR1D2, CASS4, GML, ADRB1, SHH, ADAM18, NRDE2, NPHS1, P4HA2,
GABRB2, ZNHIT2, CTF1, RPL39L, P2RX1, INPP4B, ST8SIA2, NRG1, EIF5A2, CHRNE, AMELX, IL5RA, RGSL1, TAAR2, HPCAL4, BSN, GRM1, BCO1, ADAMTSL2, TBR1, RIPK1, LOC124906280, ZNF771, CREB5, ABCB11,
DLGAP2, CALCR, ELOA2, HAND2, CYP2R1, RAB4A, IQSEC3, NRL, MPPED1, TSHR, RASAL1, ANGPTL2, CHIT1, CAMTA2, H2AB2, CRYGB, TRHR, SPIN2A, SATB1, PRRG3, IFT20, AK8, ARPIN-AP3S2, TTLL3, ZC2HC1C,
MYO16, VPREB3, CFAP74, CLBA1, IDUA, SCNN1D, CBX2, SLC10A3, PDCD1, CCDC121, MTMR1, PAX1, FRAS1, SLC16A8, TBL1Y, ADAMTS12, IFT56, CALY, PRM2, GPR162, FZD8, H1-1, FFAR3, ANKFY1, ACSBG2,
MED31, CDC14A, SLC34A1, ANKS1B, IFNA8, NR6A1, ADH7, CRISP1, BRS3, RAB30, NFKBIE, CHRNA6, OR2W1, BHLHE40, MMP27, CBL, PLEKHH3, SYNPO2, DTNB, TRAPPC14, ARR3, PRRX1, ZHX3, IL25, OR1E2,
HDAC11, CLDN14, SLC8A1, GNAZ, ZBP1, BMP8A, EML3, PRDM5, TRAPPC10, COL13A1, LYZL6, SCN10A, G6PC2, CNOT4, TANC2, TRPM2, ADAMTS7, ATP1B4, EPHA7, LRFN3, KIF17, PFKFB4, DDX43, ABCC9, PTPN21,
MAP4K2, PIK3R3, DENND3, DRD3, GJA3, CAMK4, NPHP1, OR3A3, SYTL2, SGCA, CDON, POU1F1, JPH3, SMURF1, ZBTB17, TCEANC2, DNAJC15, TRPA1, TBKBP1, ZBTB6, ZNF254, GSC2, AMELY, LIMD2, WARS2,
RAB40A, TULP2, KLF13, ZNF132, SLC19A3, SLC14A2, GPX7, TNK2, ZXDA, HTR2B, AJAP1, ENPP1, ABHD8, MTMR7, ACOT11, ZZEF1, BCAN, SLC38A12, IFIH1, TMPRSS5, DEPTOR, TMEM101, TCP10L, BMP8B, USP27X,
MEPCE, HES2, SLC10A1, CAMK1D, HSD17B3, SMIM5, AFF2, GULP1, STXBP5L, MAP2K7, CRYBB3, GH1, AQP6, RNF208, FRMPD4, NR3C2, KLF12, TEX13A, SLC25A30, EDA, GPR17, FAM90A1, JADE2, SMC4, TEX11,
CDKN2A, ADAM20, MMP25, NFATC4, NPAP1, ST7L, NR2C2, SOX1, DMRT1, EHD3, EVA1B, OR7A10, ANGPT4, GUCY2F, KIAA0513, ZNRF4, NDST3, MEGF6, WNT5B, TRIM31, FOXC2, MDM4, KCNH6, CD72, KRTAP5-3,
CD9, CHRNA4, KCNMA1, EEF1AKMT4-ECE2, KCNK12, CLCN1, ADAM7, CYSLTR2, SCTR, SLC26A1, SP140, CLDN18, FBXO31, NPHP4, VDR, ZNF510, CROCC, PELI2, USP29, GPR161, CBX6, ATP1A3, TAS2R8, URB1, B4GALNT1

Decreased expression (1000):
DSG2, IARS2, ZW10, ISOC1, THAP11, LSM6, TRIB3, HSD17B11, BLCAP, NGRN, TMEM109, GTPBP8, CCNB2, DPH2, TIMM9, HSD17B10, LBR, UGDH, TM9SF2, DECR1, TMEM50A, CRELD2, NLRP2B, SKIC2, PECR,
SLC35F2, PCNA, GALE, TRAP1, PSMD3, STMN1, MRPS16, PLK1, POLR1A, HDAC2, PCID2, IBTK, CCNA2, ASCC3, CASP3, RPIA, OIP5, CDKN1B, TOPBP1, PPP2R3C, ITGB2, ITGAE, CHMP4B, MAPKAPK5, EIF4EBP1,
DHRS7, LPGAT1, RBM6, FAT1, NIPSNAP1, IGF2BP2, HSPE1, DVL3, NFKBIA, CCT6A, MRPS7, AZGP1, SNRPC, PGM1, VAT1, GATC, ZNF274, HSPB1, LDHD, NUP85, PAFAH1B3, EXOSC8, TWF2, APH1A, TOMM6,
ADI1, PLEKHJ1, TARBP1, COG2, NISCH, STX4, SLC35B1, PSMA3, PCBD1, MAP3K4, YARS2, ARID5B, CCDC59, CIAO2B, BLVRA, CDC25B, HYOU1, NDUFAF4, BLMH, RAI14, DAG1, AURKB, SLC7A5, FABP5, PGAM4,
GDF15, CHEK1, NUP62, FDFT1, CCNH, HACD3, TTC27, BNIP3L, PLIN2, MYC, MYCBP, KHDC4, NENF, AKR7A2, TMED10, NOLC1, HYAL2, NAE1, VKORC1, SF3A1, TMEM258, PCCB, SMC3, NCAPD2, ABCE1,
POLR2G, CASC3, B4GAT1, TERT, PSMF1, PRPF31, ZNF318, PTDSS1, TXLNA, PUF60, LRRC47, DFFA, BIRC5, HEATR3, COCH, CEBPA, TOMM70, HERPUD1, CTSH, RFC2, GFUS, HS2ST1, SNRPD3, DNAJC9, MRPL37,
USP39, ADSL, SPCS1, PEX19, TPX2, TBC1D8, PIK3R4, RFC4, RAD51AP1, SEC61G, TFPT, RNF5, CENPU, SCCPDH, POLE2, SMPD4, DNTTIP2, HEATR1, TMEM176A, ECD, SESN1, WSB2, CIAPIN1, ABT1, APOC1,
B4GALT3, EIPR1, DNAJA3, CKAP5, ZNF106, PSRC1, TSEN2, GTF2A2, PDZD2, TAF11, MLEC, CD58, PTCD3, NSG1, TMEM33, ZCCHC8, TSPAN6, IFRD2, DDX1, STK25, CARM1, RPS6KA3, MRPL16, ST13, KANSL1,
RHOT1, CCNB1, THOC7, BCKDK, BRD7, MRPL9, GNAI2, STOML2, SNRPB, ECH1, FBXO7, FANCG, COQ9, MTHFD1, TMEM176B, POLR2H, HACD2, CALM3, CDC45, PIPOX, SAMM50, ATP7B, NEDD8, TRIP10, FKBP14,
MED24, HRAS, NT5DC2, TRIAP1, RBM7, CDK7, HAX1, ICAM3, MRPL12, RBCK1, ZC3H7A, HMOX1, PDS5A, MYDGF, SAMSN1, CDK1, STUB1, R3HDM2, XPO1, EIF3B, PPIH, MAP2K1, PIGF, TOP2A, MCM10,
CHI3L2, TRAPPC4, CKLF-CMTM1, COG7, PBX3, SUOX, CCL20, RPUSD2, ALOX5AP, XRCC6, CENPB, PPP4C, SS18L2, CEBPZ, PFDN2, MANF, ACLY, SNRNP25, NOL11, CYB5R3, DTYMK, TUBG1, FKBP3, CKS1B, PWP1,
SSRP1, TIPIN, SPON2, POGLUT2, PRR15L, POLR2E, TDG, PSMD7, MYBL2, MTERF3, TRPC4AP, SLC35A1, ESYT1, NDUFA9, LAP3, BYSL, SLC5A6, TSPAN4, PSME1, SKP1, UBE2K, CIRBP, MAGOHB, TXNDC5, RNASE6,
TOMM40, NRDC, IL32, GINS2, SUMF2, MAD2L1, PPM1G, SMG8, DUS1L, MAIP1, PHB1, ATF6, PSMD2, MRPS17, HMGCR, GEMIN2, ASCC2, DSCC1, ETFB, AUP1, TSPAN3, ANAPC1, SNRPA, ALDH7A1, NIPSNAP2,
HMG20B, MTA1, UBA2, IPO5, ANGPTL8, MS4A4A, SF3A3, WDR12, PSMG1, RBM12B, GINS1, RITA1, PTPN12, COPS5, ESF1, CNPY2, MALT1, CCNC, LASP1, SDC2, KIF2A, GRB7, SEC61A1, SCAP, PSMC3,
TMED2, UNC50, NOP56, DHX15, CDC20, HSPBP1, GRN, FOXM1, TRIB1, MGAT4B, CRTC3, RYK, TBC1D4, DEXI, TRIM13, LCK, ST6GALNAC2, ARFIP2, ILF2, KANSL2, SAE1, ANAPC10, PPP2R5E, FTO, KIF2C,
GNG5, RRAGA, ERH, NRIP1, UQCC1, PA2G4, PRDX4, CCT7, MPHOSPH6, DCTD, MACF1, NUCKS1, TLCD3A, TEFM, GGCT, AK2, SEH1L, KLHDC3, MAGED4B, SLC7A11, PDF, PIR, LPL, KEAP1, NIT1,
CWF19L1, SMARCE1, UBE2NL, DNAJB1, FASTKD5, LAPTM4A, ITGA4, TUBB2A, TTC38, TBC1D16, ITIH2, ALG11, TAF9, NDUFS2, NCAPD3, CTNND1, MRPS10, CTSL, PEPD, ATP5MC1, ATP1A4, RAB5C, DHCR24, PLOD3, TAC1,
KCTD5, SNX10, CHST11, UCHL5, OXA1L, PCM1, H2AZ2, WASHC5, SUCO, RPAP1, PRCC, CD3D, ATRAID, HADHA, MOAP1, FTH1, CTCF, EMC8, NSFL1C, SRSF7, NDN, HDLBP, NFS1, TOR1A, MAP4K4,
KDELR2, MTIF2, POGK, BMS1, LGMN, TEAD4, SLC25A32, SART3, RNPEP, EZH2, HADH, STAM, A2M, MSH2, SERPINF1, MRPL58, HSPA9, DDX47, APOB, YWHAE, VPS26A, NINJ2, UQCR10, DTL, ITGB1BP1,
LSM5, DNAAF5, SMN2, SLC61A1, ZNF266, G3BP1, PNO1, CHD1, SH2B3, PDZD8, TRAPPC3, CDKN2AIP, EPHX1, NPLOC4, ZNF586, SEC11A, CEP192, WBP11, IDH3B, SH3D19, SNF8, STRN4, PIMREG, GUK1, CALR,
SACM1L, RETREG3, SPRY2, NME1, PXMP2, MZT2A, WDR82, RNASE7, NUDT15, METTL25B, POLR2D, NUDCD3, PDE6D, MRS2, PSMB2, AHSG, ETHE1, INHBE, IVNS1ABP, IQCB1, MAD2L1BP, BTBD3, DUT, CASP7, SPTAN1,
PLAC8, ENTPD6, TCP1, CLPX, PARP2, SLC30A9, STIMATE, ARL6IP1, NEK2, DDX46, PSPH, EI24, PABPC4, TNFAIP3, SF3B4, SDCBP, HNRNPR, HADHB, GCN1, ACTL6A, METTL22, RFC5, CDC50A, DDX23, ELOVL2,
COTL1, DPP8, TTK, UBE2M, PPIB, SNX17, MCM4, GTPBP6, SV2C, RPAP3, NHP2, TFRC, MED28, CLPP, POGLUT1, TMEM214, ENOPH1, MDN1, PDIA6, EVL, COPG1, NTAN1, TRIM44, AFG2B, CH25H,
TRMT61B, CBFB, MRPL4, DONSON, RUSC1, ERAL1, PTP4A2, DYNC1I2, EIF3CL, TIMM23, ETFA, SAC3D1, SMIM40, FEN1, PALB2, SYNGR2, GTF2IRD1, COG4, CDCA8, GUF1, ZFYVE16, RNF187, PUS1, FADS2, APOH,
PARG, HIKESHI, SECISBP2L, P4HA1, PSMB6, NNAT, SRPRB, PFDN1, AGAP1, DBNDD1, NCAPH, NME4, OSTM1, ADIPOR1, NEMF, TUBGCP4, NIP7, MYL9, SHMT2, NUDT21, PRC1, GAMT, GTF2E1, VPS45, ZWINT,
PRKDC, ACO2, SLC39A1, AGPAT5, TMED9, MGST2, SNRPE, SLC39A6, TCF12, SNRPB2, PPCS, POLA2, SNX11, FANCI, APEH, DHRS3, SH3GLB1, ITM2A, P4HB, HNRNPDL, RBM42, AUNIP, MPST, RFC3, UTP25,
CUL4A, U2SURP, NAGPA, PSMA6, NPAS2, ORC4, CEBPD, JUN, GABPB1, PPP1CC, ECEL1, TK1, SRMS, YARS1, UQCRC1, SMIM10L1, FKBP1C, TFCP2, NSF, TMEM184C, TOX3, NCKAP1, ERLIN1, MLH1, HSPA5,
RBBP4, MRTO4, COPS7A, PLOD1, PRRC1, FGD1, SAA4, ABCB7, ACTA1, TMEM208, PEBP1, FRAT2, CHMP2A, ILF3, ENAH, ASF1A, PPID, TRAF5, CDC6, COQ3, NSMCE4A, CDC16, TFDP1, DNM1L, PHB2,
MRPL40, RBM8A, PMM2, NOL7, XPO6, CYB5A, RPS6KA1, ORC3, BLM, CNIH1, RDX, CCDC86, RING1, LONP1, EXT2, PTK2, USP4, NDUFS3, KIF23, KIF11, CDCA3, PPIP5K2, EMP2, TARBP2, PMF1-BGLAP,
RPN2, NELFE, UTP18, MTFR1, CISD1, SERPIND1, PCLAF, ANKRD46, PABPC3, ALG5, ZDHHC4, ZMYM4, S100B, GRB2, GPN3, EDEM1, FNBP4, NTHL1, NDC1, POLR3K, NDUFA1, TMED7, SRFBP1, EXD2, TNFRSF11A,
ADAM10, CSNK2B, PSMC6, METTL9, RABEPK, ACSL3, CNOT7, SLC1A5, FYN, EIF3J, DROSHA, NAXD, MSN, JTB, NUP54, SNX4, TIMM13, GNG4, MTMR2, HAUS3, TSPAN8, MAPRE1, NOSIP, ZWILCH, GCFC2,
SUCLG2, DHRS11, TUFM, MPDU1, WASF1, DNMT1, KDM1A, ATG14, HMMR, SPG11, LOC124905557, MRPL33, SNCA, HAGH, LRRC59, SUZ12, CDC123, RUVBL1, SIGMAR1, TCFL5, RWDD1, MSMO1, TMBIM6, STAU1, EXOSC9,
DENR, RGS2, PDCD11, PLAT, ARL6IP4, PLIN3, G6PC3, THOC2, COPZ1, IGLL1, FGL1, JMJD6, TRIT1, CENPM, EMC2, SENP6, NSMAF, MTRR, MORF4L1, TLK2, SP2, ATP6V0B, OGFOD1, RNMT, RRM2,
CASP8AP2, COA4, MTDH, KIF4A, AK6, TOR4A, ELOC, EMC7, LARS2, CEBPB, NAA15, ATP5MC3, SEC13, TUBB2B, ACTR10, RNASE1, VASP, SSR1, EIF1B, GNL3, AGFG1, BCS1L, SLIRP, S100A9, ORC6,
MCFD2, LMAN2L, RAN, SAP30, SERPINH1, SNX5, DAZAP1, ALG8, PYDC1, TMED1, RRM1, PSME3IP1, LOC128125822, HTATSF1, STIP1, UNG, SUCLA2, SDHC, ANXA5, KLK11, CMC2, NMI, COX7A2, NCOA6, ZBTB11,
ITPA, KIAA0586, IER5, APOA2, HSP90B1, DBR1, KIF22, ADA, LTBR, SMARCA4, THYN1, CSNK2A2, MRPL48, UBE2L3, RCE1, CHUK, TMPO, NEIL3, UBR5, TOB1, MCM5, SNX3, KRT10, ERBB2, TRMT5,
NAT10, CCNE2, TFB2M, METTL8, DLGAP5, TTC17, METTL5, TRIP4, FSCN1, CTSC, CARS2, OSBPL9, SELENOW, SYNM, TMEM45A, POLD1, LCP2, TSR3, IGFBP1, LMO2, FGFR4, MPC2, SPATS2, FARP1, ACIN1,
RAB5IF, FAM171A1, DDIT4, INTS8, UQCRQ, PSMB5, HSD17B12, GRPEL1, ACP2, RMDN3, PARK7, ASH2L, MINPP1, DTD1, GET3, SEC23B, NECAP2, TBC1D15, MRPL46, APIP, AP2S1, CBX1, KIZ, ATF5, LY96,
AIMP1, VPS72, MRPS35, TP53BP1, EIF2S1, CACYBP, NDC80, TCTN2, NUP93, UFC1, MCTS1, GAB2, IPO4, ZNF706, AURKA, POLR3E, ZNF146, ACSL1, NVL, EPRS1, PSENEN, FCGRT, SYNGAP1, EXOC5, PRP4K,
CDC23, PDCD5, ANKS1A, SLC18A2, TTLL12, TMEM186, PLCB3, MTO1, HMGN4, PTPN11, RBM39, ZNF587, RNF139, CENPT, GPRC5C, HSPA4, GGH, ANXA7, FASTKD4, PPP1R3C, IFRD1, TARS2, HNRNPF, CDK2, MARCKSL1

Gene list: CRCGN013_HEPG2_24H:H24
pyrimethamine 1.27 um perturbation at 24 h in HEPG2 (Carcinogenome)
